Organism: Homo sapiens
Source: Enrichr library LINCS L1000 Chem Pert
Set type: genes differentially expressed after treatment with a drug or compound
Resource: https://clue.io/

Up-regulated or higher (135):
ABCA4, ABCF2, ACVR1, ADCY2, ADH5, AKR1B1, ALDOB, ALG8, ANO10, AP2S1, AP3D1, AP3S2, APC, APC2, APOF, APOO, APOOL, ASMTL, ATP2B1, ATXN10, ATXN3, BIRC2, BMAL1, BRAP, BTBD2,
C11orf71, C5, CA4, CACNA1G, CAMTA1, CANX, CAPN10, CCDC144A, CCDC59, CCL25, CCNB2, CD300A, CDC25B, CDC27, CDH3, CEP76, CETN1, CHMP3, CHRNA9, CLCA2, CNOT8, COCH, COLGALT2, CPD, CPN2,
CRYGB, CRYGC, DBH, DBP, DCAF11, DKFZP434A062, DLEC1, DMWD, EI24, EIF3M, EMG1, ERAL1, ERG, FBXL12, FLJ42627, FOXG1, GADD45B, GAPDH, GATA3, GHR, GP6, GPATCH1, GRIK1, GRN, GTF2H3,
GYPA, HDAC6, HNRNPAB, HS3ST3A1, HSD17B11, IFI44L, IFT122, IKBKB, INF2, ITGA4, ITPR1, JPT2, KIF5C, LAMC3, LIMS1, MNAT1, MOCS2, MPC2, NKAPD1, NOS3, NPBWR2, NPHP4, NPRL3, NR4A3, NUP93,
OAS1, OGFRL1, PAX4, PCLAF, PDK3, PLCE1, PLP1, PLS1, PLS3, PPARG, PRCP, PSMB8, PTN, QTGAL, RAP1GAP, RHOV, RNH1, RRN3, SIRT3, SLC25A46, SLC27A3, SLC29A1, SLC5A6, SMYD3, SOS2,
STIMATE, TANC2, TBC1D1, TCP11L1, TERF2IP, TLCD3A, TRIM13, UBE2C, UBQLN2, UGT8

Down-regulated or lower (43):
- DAXX (death domain associated protein)
- FXYD7 (FXYD domain containing ion transport regulator 7)
- GADD45A (growth arrest and DNA damage inducible alpha)
- CDC42BPA (CDC42 binding protein kinase alpha)
- FKBP4 (FKBP prolyl isomerase 4)
- RABGAP1L (RAB GTPase activating protein 1 like)
- FERMT2 (FERM domain containing kindlin 2)
- CACNA1I (calcium voltage-gated channel subunit alpha1 I)
- NGRN (neugrin, neurite outgrowth associated)
- KCNK7 (potassium two pore domain channel subfamily K member 7)
- LYRM1 (LYR motif containing 1)
- ATP5MJ (ATP synthase membrane subunit j)
- NRG1 (neuregulin 1)
- DNAJC1 (DnaJ heat shock protein family (Hsp40) member C1)
- GTF2E2 (general transcription factor IIE subunit 2)
- ADI1 (acireductone dioxygenase 1)
- STAT5B (signal transducer and activator of transcription 5B)
- CCND3 (cyclin D3)
- CNNM3 (cyclin and CBS domain divalent metal cation transport mediator 3)
- EGFR (epidermal growth factor receptor)
- AJAP1 (adherens junctions associated protein 1)
- CD320 (CD320 molecule)
- ASB4 (ankyrin repeat and SOCS box containing 4)
- AGPAT4 (1-acylglycerol-3-phosphate O-acyltransferase 4)
- ABCE1 (ATP binding cassette subfamily E member 1)
- BLK (BLK proto-oncogene, Src family tyrosine kinase)
- SESN1 (sestrin 1)
- EAPP (E2F associated phosphoprotein)
- DNASE1L1 (deoxyribonuclease 1 like 1)
- ESR1 (estrogen receptor 1)
- TFDP1 (transcription factor Dp-1)
- HSPA13 (heat shock protein family A (Hsp70) member 13)
- AGPAT3 (1-acylglycerol-3-phosphate O-acyltransferase 3)
- ITIH4 (inter-alpha-trypsin inhibitor heavy chain 4)
- OXCT1 (3-oxoacid CoA-transferase 1)
- XBP1 (X-box binding protein 1)
- PLEKHH3 (pleckstrin homology, MyTH4 and FERM domain containing H3)
- CALCRL (calcitonin receptor like receptor)
- CADM4 (cell adhesion molecule 4)
- EED (embryonic ectoderm development)
- ERN1 (endoplasmic reticulum to nucleus signaling 1)
- IL21R (interleukin 21 receptor)
- ASXL2 (ASXL transcriptional regulator 2)

Gene set: CPC008 A549 6H-vu0418939-2-10.0
